Organism: Homo sapiens
Source: Harmonizome dataset LINCS L1000 CMAP CRISPR Knockout Consensus Signatures
Set type: gene perturbation
Association: gene-gene associations by differential expression of gene A following perturbation of gene B
Measurement: gene expression by L1000 assay

Increased expression (250):
HS2ST1, TMEM158, PBX1, CD40, DLK1, DPYD, NUSAP1, PCSK1, SSBP2, IMPA2, CALML5, HOPX, DNAJA3, DEK, PRKACB, PRUNE2, CXCL9, ENO2, MAP7, FASN, KIF20A, SLC6A8, COL1A2, CDC20, COL4A5,
TMSB15A, RAD23B, G6PD, TIA1, BIRC5, SPTSSA, GNAS, PCP4, ACP3, CASP10, NELL2, SV2A, NMU, AMD1, GANAB, TMEM45A, CCNA2, IARS2, SLC47A1, VLDLR, PSIP1, NRGN, CKAP4, SREBF1, ANP32A,
ARG2, KYNU, IDO1, PTTG1, LAPTM4B, TYRP1, COQ2, TSPYL4, LRBA, LMO3, MMRN1, SMARCA1, PLA2G4A, KRT1, LRIG1, PRMT1, BCL11A, CHGB, AKR7A2, SPART, NPR3, RPS4Y1, SERBP1, HOXB2, CA11,
PRAME, CHKB, CDKN2C, MCM2, STXBP2, NCKIPSD, FANCL, RPS5, KLHL23, CDCA4, SF3B3, CD164, ARMCX2, DLGAP5, PAX6, CCND1, CDK19, ATP1A1, MEIS2, ITGAE, BEX3, KCNK3, MAP3K5, CXCL11, KLHDC3,
RAPSN, GALNT7, ARNT2, ORC1, S100A7, ESPL1, ZNF750, VPS72, GRIA2, SFTPB, ISOC1, SLC25A11, PCGF2, PRDX2, AURKB, ASF1B, CENPF, INSM1, SLC2A4RG, ASH2L, RNF130, LTA4H, MRTFB, CCDC47, PER3,
CDC42EP3, GIMAP4, VKORC1, ACP2, KCNN2, UNC13B, PRPF19, FABP7, SNHG14, FAM120A, NFE2, PRC1, SRSF1, NIBAN1, DTWD1, PPP3CB, IKBKE, QPCT, UQCRC2, RNF167, TMEM214, ZMYM3, BCLAF1, RXRA, GAPDH,
ACADM, CAMKK2, RPN2, PACSIN3, TSPAN12, PMM2, PRPF8, ABCF1, CASC3, RNASEH2A, GSTT1, C1orf115, TAF15, ELP1, UQCRC1, CUL4B, BCHE, ARFGAP3, CNR1, KIF15, NR1D2, PDE4D, NTS, AKR1B1, SMARCA4,
ATP8A1, ALDH3A2, IL13RA2, RTN1, RERE, KIF4A, SERPINE2, GPRASP1, SFTPA2, NPM3, SEMA4C, SHROOM2, OIP5, TGM2, MAGEA3, PITX1, ASPM, CTDNEP1, PDSS2, LDOC1, NUCKS1, LMNB2, EPAS1, VDAC3, EIF2AK2,
ADAMDEC1, LMNB1, UNG, ADARB1, SNCA, ENO1, REV3L, SERPINB4, P4HB, TPX2, ALDH1A2, PRPF4, GNG4, PTBP1, STON1, IDH2, KANK2, H2AX, MYCN, KLK3, NPY, SRPRA, GZMB, PSMD10, TCEAL9,
FGFR1, NUCB1, FOXM1, SLC38A10, OGFOD3, SYNGR3, PDZRN3, HMG20B, ACOX2, FCER1A, FOCAD, ST6GALNAC5, SMCHD1, ZNF571, BNIP3, PHB2, TMED9, GCH1, MEN1, CCT4, DENND2B, TRMT5, CCR5, ALDH9A1, KDELR2

Decreased expression (250):
AREG, ADIRF, IFI27, SPINK1, HSPA1A, TCN1, HMOX1, CXCL8, CRYAB, GPX2, SFRP4, GADD45A, G0S2, PLAAT3, H2BC5, FIS1, HSPB8, KLF6, THBS4, IFI6, H2BC12, MX1, CDKN1A, LGALS4, H2AC6,
DEFB1, RBM34, ADD3, LSM5, MET, KRT14, STK17A, COL14A1, ATF3, GPR137B, S100P, CXCL2, MAFB, SERPINB5, SNAI2, JAG1, BIK, ZBTB18, PELI1, MT1M, BAMBI, EMP1, PHLDA1, STC2, CHIC2,
DMTF1, SCGB2A2, IRF7, PMAIP1, PFKFB3, ZMAT3, GAREM1, TRIM22, DKK1, CFD, THBD, RPS27L, KRT19, CSRP1, AKR1C2, MT1X, FGF1, SLC30A1, LAMC2, SPRED2, SLC7A11, ISG15, ASS1, HTRA1, MIR22HG,
PCDH9, GAS6, INHBA, AEBP1, MYO1B, IFIT3, BUD31, AOC1, CA2, IER5, AKAP12, PTHLH, MAP1LC3B, CYBA, GPRC5A, SERPINA5, IFIT1, ITM2C, FHL2, ANO1, DNAJC2, HSPA2, ANXA3, CTSD, AZGP1,
SEMA5A, CLIC5, FABP4, GAB2, C14orf132, ARPC1B, AKR1C1, IGF1R, IGFBP6, CLEC3B, SLC20A1, RCAN1, CCN2, ASPN, SPRY2, TSPAN1, ZNF706, UCHL1, NTRK2, CDH1, TAGLN, COPZ2, NUTF2, IFNGR1, PSMD4,
PHLDA2, ITGBL1, UPP1, PTN, H1-2, ALOX5, BTG1, TP53I3, BLNK, SERPINA1, SLC67A1, SLC16A4, SPTBN1, ISLR, THBS2, NT5E, COMP, CRISPLD2, DKFZP586I1420, MYC, TMT1A, RGS5, DST, TIPARP, TM4SF1,
FAM107A, FAM171A1, MMP19, DPYSL2, RELB, ECM1, ZNHIT1, C1S, PUF60, CRK, CEACAM6, BHLHE41, COX7A1, RALA, MFAP3L, OGA, UCP2, TNFRSF10B, RAB11FIP1, VAMP1, ANK2, LAMB3, CEL, SPON2, GRAMD2B,
H2BC9, CCDC90B, PDGFRB, ITGB4, PTEN, SLC38A1, RBM47, MXRA7, PALLD, OLFML2B, AGTR1, RASA4, TRIM29, CHST15, GALNT3, SPRR3, CTTN, DDA1, F2RL1, MYOF, BIRC3, TSC22D2, ZNF423, MVP, HSPA6,
MFAP5, ECM2, TSPAN8, IRF9, SP100, BCAS1, FABP5, PRNP, ATP6V1C1, RNASET2, MYRF, ARHGAP29, SWAP70, ELN, PTGDS, S100A11, SCGB2A1, CLTB, TMEM243, TICAM1, IGFBP4, COBL, SLC12A2, IL1RN, TRAPPC6A,
PDGFA, MXRA5, ELOC, KLK10, PLXDC1, KLF4, PABPC4, KLF2, SAMD9, FCGRT, RAP2B, AK1, AKR1C3, RRAGC, UGT2B28, KIAA0040, TTC39A, TIGAR, MME, RND3, ASNS, TRIP6, HTATIP2, SOX4, APOL2

Gene set: MRC1
mannose receptor, C type 1. The recognition of complex carbohydrate structures on glycoproteins is an important part of several biological processes, including cell-cell recognition, serum glycoprotein turnover, and neutralization of pathogens. The protein encoded by this gene is a type I membrane receptor that mediates the endocytosis of glycoproteins by macrophages. The protein has been shown to bind high-mannose structures on the surface of potentially pathogenic viruses, bacteria, and fungi so that they can be neutralized by phagocytic engulfment.[provided by RefSeq, Apr 2011] (NCBI Entrez Gene Database, 4360)
Link: https://ncbi.nlm.nih.gov/gene/4360
